Set: CDK9 knockdown 96h HA1E
Species: Homo sapiens
Database: Enrichr library L1000 Kinase and GPCR Perturbations
Set type: genes differentially expressed after knockdown, knockout, mutation or overexpression of the named gene
Resource: https://clue.io/

Up-regulated or higher (300):
ABL2, ACTG1, ADAMTS2, ADAMTS20, AGBL3, AGO1, ALB, ALDH3B2, ALDOB, AMELX, ARMH3, ASB4, ASMTL-AS1, ATP10D, ATP1B4, ATP6V1H, BAIAP2L2, BRINP2, C1orf35, C22orf31, CABIN1, CCDC88A, CCDC88C, CCNG1, CDH3,
CDK2, CDKL1, CDY1, CELA2A, CEP131, CERS4, CFAP43, CHM, CHRNA6, CILK1, CLCA3P, CLCN2, CLK3, CLN6, CNTN5, COG7, COL4A3, COPS6, COQ4, CPA2, CUL1, CYB5R4, CYTH2, DAO, DBF4B,
DCLRE1C, DCP2, DDX41, DHRS11, DIDO1, DKFZP434C153, DMD, DMRT1, DOCK2, DOCK3, DOCK9, DOP1B, DPEP2, DPP3, DPYSL3, DTL, DUSP7, EFR3B, ELL, ELSPBP1, ENGASE, EPHA1, ERC2-IT1, ERICH1, FAM30A,
FAM76A, FBN2, FGD1, FLJ42627, FOXD3, FOXL1, FOXRED2, FTH1P5, GAPDH, GAS2L1, GCM1, GEMIN7, GGCX, GLRX3, GNAZ, GPHN, GPKOW, GPN2, GSN-AS1, GSTM5, GSTO1, GUCA2B, H1-5, H2AC11, H2AC17,
H2BC11, H3-4, H4C1, H4C7, HCAR3, HCRT, HDAC4, HDHD5, HES2, HIF3A, HLA-C, HMMR, HOXA4, HOXC4, HOXC8, HTR7, HYDIN, IFNA8, IHH, IL13RA1, IL26, INSL5, INVS, IQGAP1, IRF5,
IRGC, IRGQ, ISOC1, ITFG2, JADE2, JOSD1, KCNAB2, KCNC3, KCNK13, KIF4A, KLK14, KMT2A, KNL1, KRT81, KRT85, LAS1L, LENEP, LILRA4, LOC100127972, LOC100131510, LOC157562, LOC282997, LOC440792, LPAL2, LPAR2,
LRP1, LRRC3, LTC4S, LY86, LYPLA2P1, LYRM1, MACO1, MAGIX, MAP4K1, MAT1A, MCF2L, MEAK7, MED12, MED14, MEP1B, MGAT5, MINDY2, MUS81, MYO15A, MYO15B, MYO9B, NAA40, NACA, NCOA3, NHERF4,
NPAT, NXF2, OCLM, OR10C1, OR10H1, OR1F2P, OR2S2, P2RX3, PARVA, PAX3, PCBP2, PCNX2, PDE12, PDE1C, PDE3A, PGM5, PHF20, PISD, PIWIL1, PLA2G2E, PLCB2, PNLIP, POGLUT1, POTEKP, PPEF2,
PPIAL4A, PPP2R2D, PPP6R1, PPY, PRKD3, PRKDC, PRPSAP1, PTDSS1, PTTG2, RAB26, RABGAP1L, RAD51D, RAP1A, RAP2C, RARS2, RASGRP2, REL, RELA, RGP1, RHD, RIN3, RIPOR1, RNF24, RNF31, RORC,
RPL27, RPL3, RPL37, RPLP1, RPS28, RPS6, RPS6KA5, SAGE1, SART1, SCAP, SERINC3, SFXN3, SHANK2, SHC1, SIGLEC5, SIK1, SLC25A10, SLC25A30, SLC2A2, SLC6A6, SLC8A1, SLCO2B1, SMC1A, SMG9, SNAPC4,
SNED1, SNHG3, SNN, SNORA21, SPATA2L, SPG7, SPRING1, STAG3L1, STARD3, STAT5B, STAU1, STK10, STX6, SULT1A1, SZT2, TBC1D22A, TBC1D8B, TBX1, TEX261, TFPT, THRB, TKFC, TMSB10, TMT1A, TOMM34,
TREH, TRIP11, TRMT44, TRPC7, TTC21B, TTLL1, UBE2L3, UBR5, UNC45A, URB1, USH2A, VHL, WARS2, WDR55, ZCCHC14, ZFP64, ZFYVE26, ZNF136, ZNF337, ZNF355P, ZNF391, ZNF41, ZNF471, ZNF696, ZNF75D

Down-regulated or lower (300):
AAGAB, ABCG4, ACHE, ACSM3, ACTB, ACTL7B, ACTN3, ADAM20, ADGRE3, ADGRG3, ALG8, ALKBH4, ALLC, ALOX12B, AMMECR1, ANKH, ANKRD34C, AP4S1, APEX1, APOBEC2, APOBEC3G, APOL2, ARL8B, ARMC7, ARMC8,
ASPA, ASPHD1, ATF5, ATP1B1, BAZ2B, BCAS4, BCL2L11, BOK, C1orf21, C1R, C9, CACNB1, CACNG1, CAMP, CASQ1, CAV3, CCN1, CDC40, CDK18, CDKN2A, CDKN2B, CFB, CHML, CHRDL1, CHRNB1,
CHRNB3, CITED2, CLCN1, CLPP, CLSTN3, COIL, COLQ, CRCP, CRYGD, CTAGE9, CUEDC2, CXCR6, DARS2, DBI, DDHD2, DDX18, DDX5, DESI1, DGKE, DHODH, DKC1, DLG1, DNAJC8, DPYSL4, DTWD1,
DVL2, DYNC1I2, ECM1, EFCAB6, ENDOU, ENOSF1, ENPP4, EPHX3, ETV1, EXOSC2, EXOSC5, FAM149A, FAM174C, FAM204A, FARSA, FASLG, FBXL5, FBXO40, FCN2, FGF17, FKBP4, FOXN1, FRMPD1, FSTL1, FZD9,
GDNF, GEMIN2, GINS4, GLI3, GLP1R, GNL3L, GNPTAB, GP5, GP6, GPATCH4, GPR45, GREM2, GRIK2, GTF2A1, GTF2A2, HDGF, HGD, HLA-DOA, HMGXB3, HNF1B, HSPB8, HYAL3, IFI6, IGH, IGHV5-78,
IGL, IGLV4-60, IGLV6-57, IKZF4, IL12B, IL3, INPP5K, ITGB1, JUND, KANK3, KAT8, KCNA3, KCND3, KIF1C, KLHL23, KLK12, KPNA3, KRT3, KSR1, LAPTM4A, LARP7, LAX1, LGALS1, LGALS13, LIME1,
LINC00312, LLGL2, LMF1, LOC100508797, LOC1720, LOC79999, LRAT, LSM2, MAGEH1, MAGOH2P, MAP3K9, MBD3, MDFI, MEG3, MELTF, MIOS, MMP8, MORF4L1, MOSPD3, MRM3, MROH9, MRPL28, MRPL49, MRPL57, MRPS18C,
MYBBP1A, MYBPC3, MYH2, MYL10, MYL11, MYL2, MYOM1, N4BP2L2-IT2, NDUFA13, NDUFB3, NDUFS1, NEB, NIN, NIP7, NKX6-1, NLGN4Y, NME1, NOL6, NOVA1, NPTX2, NPY2R, NUP54, OAZ3, OTUD4, PADI1,
PAM, PCBP3, PCGF1, PCIF1, PELP1, PFDN1, PFN1, PHF8, PIN1, PIN1P1, PKD2L2, PKP3, PLA2G3, PLA2G4C, PNP, PNPLA2, POLR2E, POMT1, POU6F1, PPFIA3, PPP1R3A, PPP4C, PPP4R3B, PRKRA, PRM1,
PROCR, PRSS53, PSMB6, PSMD5, PTCH1, PUM3, PWP1, R3HDM2, RAB3A, RBM34, RBMS2, REX1BD, RGS3, RPL13P5, RPL9, RRP7A, RTEL1, RTN4, SCEL, SDF2L1, SDHAF1, SDHAF3, SIT1, SKP2, SLC17A6,
SLC25A12, SLC25A22, SLC2A5, SLC44A1, SLCO1B3, SMAD6, SMAD9, SNU13, SPP2, SSBP1, SSTR5, ST3GAL4, STEAP1, STK38, STRADA, STX2, SULT4A1, SUPT7L, TAPT1, TAX1BP3, TBL1XR1, TCF12, TDRD7, TGM3, THNSL2,
TMEM222, TMEM238L, TOMM40, TPI1, TRAP1, TUBG2, UCP3, ULK1, URB2, USP49, WASL, WDR59, WIPI2, WIZ, YBX3, YOD1, ZBTB7A, ZNF174, ZNF185, ZNF234, ZNF384, ZNF442, ZNF484, ZNF576, ZNRF4
